BRD-K17497770_-666_A375_6.0_h_10.0_um
Homo sapiens, Harmonizome dataset LINCS L1000 CMAP Signatures of Differentially Expressed Genes for Small Molecules

Set type: small molecule perturbation
Association: gene-small molecule associations by differential expression of gene following small molecule perturbation
Measurement: gene expression by L1000 assay

Increased expression (55):
PAM, G6PD, SLC16A3, CHI3L1, PLPP3, PDGFA, EMX2, SQSTM1, ANK2, GPM6B, SLC48A1, COL9A2, MMP12, CXCL8, CCR1, HSPA6, SAMD4A, HMOX1, MARCHF6, KEAP1, CD163, ABCC3, NOL3, FTH1, SLC2A5,
CBS, NUPR1, CTSZ, TXNRD1, BNIP3, AKR1C2, ABCB1, NRCAM, AKR1C1, NQO1, GULP1, CTSL, MMP3, NBPF10, BHLHE41, KCNJ2, 1060P11.3, MAOB, HSPH1, GCLM, DNAJB4, SLC38A1, ASS1, SLC7A7, SLC7A11,
AKR1C3, NDRG1, PSAP, ATP2B1, CD14

Decreased expression (23):
- CAMK2N1 (calcium/calmodulin dependent protein kinase II inhibitor 1)
- CCND1 (cyclin D1)
- CD36 (CD36 molecule (CD36 blood group))
- CEMIP2 (cell migration inducing hyaluronidase 2)
- CKS2 (CDC28 protein kinase regulatory subunit 2)
- CYP4B1 (cytochrome P450 family 4 subfamily B member 1)
- FXYD3 (FXYD domain containing ion transport regulator 3)
- GPRC5A (G protein-coupled receptor class C group 5 member A)
- HPGD (15-hydroxyprostaglandin dehydrogenase)
- IER3 (immediate early response 3)
- KRT18 (keratin 18)
- LPL (lipoprotein lipase)
- PHLDA1 (pleckstrin homology like domain family A member 1)
- PLK1 (polo like kinase 1)
- PPARG (peroxisome proliferator activated receptor gamma)
- QDPR (quinoid dihydropteridine reductase)
- SKAP2 (src kinase associated phosphoprotein 2)
- SOX11 (SRY-box transcription factor 11)
- SRSF6 (serine and arginine rich splicing factor 6)
- STOM (stomatin)
- TIPARP (TCDD inducible poly(ADP-ribose) polymerase)
- TSPAN13 (tetraspanin 13)
- UGCG (UDP-glucose ceramide glucosyltransferase)
